Gene set: CRCGN013_HEPG2_24H:E08
Species: Homo sapiens
Database: Harmonizome dataset Carcinogenome Chemical Perturbation Carcinogenicity Signatures
Description: ethylene thiourea 19.7 um perturbation at 24 h in HEPG2 (Carcinogenome)
Set type: small molecule perturbation
Association: gene-small molecule perturbation associations by differential expression of gene following small molecule perturbation
Measurement: gene expression by L1000 assay

Increased expression (18):
LCN2, SNAP25, SSBP2, FCHO1, PHKG2, PPARG, IKZF1, CRTAP, CYCS, ETS1, WDTC1, NOSIP, MLLT11, MAPK3, CHN1, INSIG1, ARID4B, GPSM3

Decreased expression (28):
CCNB2 GNAS CASP7 NGRN OXA1L DNM1L TLCD3A TXNDC9 MAP7 IARS2 CNDP2 DHRS7 PCNA FAIM FBXL12 RGS2 EGF WDR7 ITGB6 RASGRP3 YME1L1 ARID5B CD83 PRKAA2 POLR2M
CASP3 MFSD6 NOL4
